Gene list: calcium folinate-2579
Species: Homo sapiens
Database: Harmonizome dataset CMAP Signatures of Differentially Expressed Genes for Small Molecules
Set type: small molecule perturbation
Association: gene-small molecule associations by differential expression of gene following small molecule perturbation
Measurement: gene expression by microarray

Increased expression (97):
BTG2, RTCA, DNASE2, ST3GAL2, COL14A1, PCGF2, CSF2RA, CLCN5, SGCD, PPP4R3B, TLK1, GSN, RXRB, PCSK6, TMEM140, RPL13, MX1, MVP, SLC9D1, LARP7, HAB1, MYOF, GPR153, RRBP1, CAMKK2,
ADA2, EPS15L1, HOMER3, CDC14A, RTEL1, BDNF, AQP1, KCND3, KDR, SLITRK5, SPRR2B, ST14, PHLDB1, SHMT1, GPR132, CUL7, NECTIN2, CDS2, PDE3B, ABCB8, NEURL1, MUC8, GJA4, FOSB, NQO1,
AMH, PTPRB, CRYBG2, SNN, CEP250, TRIO, HTR4, TBC1D30, FOXG1, PLSCR3, RHOH, SIGLEC6, RRP1B, SMAD5, DAPK3, DUSP4, MRC2, A2M, RGS13, HOXA1, GNG4, SMAD3, RPL13P5, FUT6, PTK2B,
CELSR2, POU3F2, DPY19L1, NDUFB7, NFKBIL1, PKP4, RS1, ACSBG2, CPQ, ARG1, SHB, RARB, MEFV, TIMP2, MTRR, AMIGO2, CRYGD, DDAH2, SLC68A1, DGKE, SLC35D2, KHDRBS3

Decreased expression (96):
CFAP45, TAS2R1, AMT, ELOA2, NPM3, NPFFR1, CD79A, CTC1, CDK20, MINAR1, TPM3, H2BC15, FUT8, PLEKHA1, MGP, PHKG2, ABCC6, PMEL, ATAT1, PLEKHG6, SNRPN, LINC00260, ZKSCAN3, TMC5, NOD2,
TNFRSF8, DOK3, IL1RAPL2, GSTT1, MUC3A, ENO3, ZNF280A, USB1, CCL27, PMFBP1, FOXRED2, ZNF552, SKIC2, GSN-AS1, NRAP, SPEF1, SMR3A, FBXO40, H3C2, PHC1, NACA2, FLJ21369, ERN2, BRAF, GIT1,
MTARC1, CFP, PTGIR, ADGB, UPB1, JAM3, BTNL3, LRRC49, PLA2G1B, CORT, KANSL1L, NAG18, GABRR2, SCN10A, DUSP2, CD9, SLCO1B1, IGFBP2, BHLHE41, TAF15, FLT4, CCDC85C, OCLN, TICAM1, PAIP2B,
PBOV1, CYP7B1, FBXO31, IGKV3-20, FURIN, LNPEP, AIRE, APOL6, LINC00597, SLC25A23, H3C8, SLC12A8, HOXB9, TRPV6, LINC02249, TSPAN13, ACP6, ASIC1, CPPED1, PDLIM1, PLAT
